# Naproxen_SW 1271

Organism: Homo sapiens
Source: Harmonizome dataset Tahoe Therapeutics Tahoe 100M Perturbation Atlas
Set type: drug perturbation
Association: gene-drug perturbation associations by differential expression of gene following drug perturbation
Measurement: gene expression by RNA-seq

Naproxen perturbation in SW 1271 cell line (Tahoe Therapeutics)

Increased expression (100):
TAF1D, HSP90AB1, UBC, GOLGA4, EEF2, SET, PCBP2, RPS27A, P4HA1, NAP1L1, NPM1, VIM, FMNL2, RBM39, RPL4, HNRNPH1, G3BP1, NFAT5, CTNNB1, ETS1, BIRC2, SNX14, TRA2A, PABPC1, AKAP12,
KTN1, TPM3, PUM2, H1-4, HNRNPA2B1, TRIO, ARIH1, EEF1A1, PAPOLA, FNDC3B, APLP2, ZNF292, OGA, NUCKS1, HSPA8, TPR, HNRNPA1, FLNB, MYH9, HIVEP2, CLASP1, POLR2A, IL6ST, SRSF11, PRELID2,
PAN3, ARHGAP21, EIF4B, ZFR, DNAJC2, AFF4, KDM4B, HNRNPDL, CD44, MAP2K1, PPP2R5C, DGKD, PITPNC1, TMEM245, TOP1, FLNA, CCDC88A, RRAS2, PRP4K, RPL26, EIF4G2, PPP6R2, HUWE1, ZNF670, PRRC2B,
ZC3H11A, VMP1, ANKHD1, CKAP5, SAFB2, RBM33, BNIP3L, PNISR, HDLBP, RPL10A, HSPA4, RPS17, CEP250, RPS2, SMAD3, TPST1, YY1, EIF4A1, RPL5, DSCAM, TNIP1, KANSL1, NONO, SNRNP200, MAP4K3

Decreased expression (100):
- HSP90B1 (heat shock protein 90 beta family member 1)
- IGFBP3 (insulin like growth factor binding protein 3)
- PHLDB2 (pleckstrin homology like domain family B member 2)
- ERO1A (endoplasmic reticulum oxidoreductase 1 alpha)
- ACTG1 (actin gamma 1)
- ANXA2 (annexin A2)
- DST (dystonin)
- INTS6 (integrator complex subunit 6)
- RPLP0 (ribosomal protein lateral stalk subunit P0)
- CALM1 (calmodulin 1)
- GPC6 (glypican 6)
- SEMA4B (semaphorin 4B)
- ERBIN (erbb2 interacting protein)
- IGF2 (insulin like growth factor 2)
- TMSB10 (thymosin beta 10)
- CCNH (cyclin H)
- MBNL1 (muscleblind like splicing regulator 1)
- PRKCA (protein kinase C alpha)
- MAP2K5 (mitogen-activated protein kinase kinase 5)
- S100A10 (S100 calcium binding protein A10)
- POTEF (POTE ankyrin domain family member F)
- BSG (basigin (Ok blood group))
- APBB2 (amyloid beta precursor protein binding family B member 2)
- SLC36A4 (solute carrier family 36 member 4)
- MED13L (mediator complex subunit 13L)
- ARHGEF28 (Rho guanine nucleotide exchange factor 28)
- UBE2E1 (ubiquitin conjugating enzyme E2 E1)
- NDRG1 (N-myc downstream regulated 1)
- FNDC3A (fibronectin type III domain containing 3A)
- GNPDA1 (glucosamine-6-phosphate deaminase 1)
- TMEM123 (transmembrane protein 123)
- VCL (vinculin)
- SERPINE2 (serpin family E member 2)
- PRR16 (proline rich 16)
- AGO2 (argonaute RISC catalytic component 2)
- UGGT2 (UDP-glucose glycoprotein glucosyltransferase 2)
- IMMP2L (inner mitochondrial membrane peptidase subunit 2)
- GSK3B (glycogen synthase kinase 3 beta)
- CELF1 (CUGBP Elav-like family member 1)
- DDX17 (DEAD-box helicase 17)
- RDX (radixin)
- BICD1 (BICD cargo adaptor 1)
- CEP290 (centrosomal protein 290)
- CRK (CRK proto-oncogene, adaptor protein)
- SEMA3A (semaphorin 3A)
- SMAD2 (SMAD family member 2)
- ESYT2 (extended synaptotagmin 2)
- USP34 (ubiquitin specific peptidase 34)
- NEDD4 (NEDD4 E3 ubiquitin protein ligase)
- UACA (uveal autoantigen with coiled-coil domains and ankyrin repeats)
- MYADM (myeloid associated differentiation marker)
- OSMR (oncostatin M receptor)
- MAP1B (microtubule associated protein 1B)
- SP100 (SP100 nuclear body protein)
- PGK1 (phosphoglycerate kinase 1)
- CDC73 (cell division cycle 73)
- SQSTM1 (sequestosome 1)
- CAP1 (cyclase associated actin cytoskeleton regulatory protein 1)
- PHF21A (PHD finger protein 21A)
- TRPC1 (transient receptor potential cation channel subfamily C member 1)
- PFKFB4 (6-phosphofructo-2-kinase/fructose-2,6-biphosphatase 4)
- PCDH7 (protocadherin 7)
- CD55 (CD55 molecule (Cromer blood group))
- ICE1 (interactor of little elongation complex ELL subunit 1)
- SLC7A1 (solute carrier family 7 member 1)
- TMTC2 (transmembrane O-mannosyltransferase targeting cadherins 2)
- JARID2 (jumonji and AT-rich interaction domain containing 2)
- RAB2A (RAB2A, member RAS oncogene family)
- MT2A (metallothionein 2A)
- TRAPPC8 (trafficking protein particle complex subunit 8)
- SEPTIN7 (septin 7)
- LRCH3 (leucine rich repeats and calponin homology domain containing 3)
- TANC2 (tetratricopeptide repeat, ankyrin repeat and coiled-coil containing 2)
- ATP1B3 (ATPase Na+/K+ transporting subunit beta 3)
- SS18 (SS18 subunit of BAF chromatin remodeling complex)
- CDKAL1 (CDKAL1 threonylcarbamoyladenosine tRNA methylthiotransferase)
- VDAC1 (voltage dependent anion channel 1)
- IDS (iduronate 2-sulfatase)
- SRGAP1 (SLIT-ROBO Rho GTPase activating protein 1)
- SETX (senataxin)
- PRMT2 (protein arginine methyltransferase 2)
- IL1RAP (interleukin 1 receptor accessory protein)
- RPS23 (ribosomal protein S23)
- ZNF217 (zinc finger protein 217)
- HERC4 (HECT and RLD domain containing E3 ubiquitin protein ligase 4)
- SEC24D (SEC24 homolog D, COPII component)
- CEP350 (centrosomal protein 350)
- MKLN1 (muskelin 1)
- SMCHD1 (structural maintenance of chromosomes flexible hinge domain containing 1)
- BCAR3 (BCAR3 adaptor protein, NSP family member)
- SAMD4A (sterile alpha motif domain containing 4A)
- ARHGAP12 (Rho GTPase activating protein 12)
- RASAL2 (RAS protein activator like 2)
- EIF4G3 (eukaryotic translation initiation factor 4 gamma 3)
- LOC112694756 (uncharaterized LOC112694756)
- TOP6BL (TOP6B like initiator of meiotic double strand breaks)
- CERT1 (ceramide transporter 1)
- BBX (BBX high mobility group box domain containing)
- COMMD10 (COMM domain containing 10)
- MTCL2 (microtubule crosslinking factor 2)
